Organism: Homo sapiens
Source: Harmonizome dataset Tahoe Therapeutics Tahoe 100M Perturbation Atlas
Set type: drug perturbation
Association: gene-drug perturbation associations by differential expression of gene following drug perturbation
Measurement: gene expression by RNA-seq

Increased expression (100):
- IRAK3 (interleukin 1 receptor associated kinase 3)
- FTH1 (ferritin heavy chain 1)
- NAMPT (nicotinamide phosphoribosyltransferase)
- TMEM156 (transmembrane protein 156)
- MT2A (metallothionein 2A)
- TANC2 (tetratricopeptide repeat, ankyrin repeat and coiled-coil containing 2)
- FKBP5 (FKBP prolyl isomerase 5)
- AKAP12 (A-kinase anchoring protein 12)
- HIF1A (hypoxia inducible factor 1 subunit alpha)
- TXNIP (thioredoxin interacting protein)
- HOMER2 (homer scaffold protein 2)
- S100A6 (S100 calcium binding protein A6)
- SAMD4A (sterile alpha motif domain containing 4A)
- CENPF (centromere protein F)
- GLUL (glutamate-ammonia ligase)
- IFI27 (interferon alpha inducible protein 27)
- POTEF (POTE ankyrin domain family member F)
- TOP1 (DNA topoisomerase I)
- TBC1D8 (TBC1 domain family member 8)
- EPS8 (EGFR pathway substrate 8, signaling adaptor)
- RBPJ (recombination signal binding protein for immunoglobulin kappa J region)
- MKI67 (marker of proliferation Ki-67)
- KLHL5 (kelch like family member 5)
- B4GALT5 (beta-1,4-galactosyltransferase 5)
- ETV1 (ETS variant transcription factor 1)
- NRP1 (neuropilin 1)
- LOC102724023 (glutamine amidotransferase class 1 domain containing 3B)
- MYH9 (myosin heavy chain 9)
- RNF145 (ring finger protein 145)
- KTN1 (kinectin 1)
- SLC44A1 (solute carrier family 44 member 1)
- IL6ST (interleukin 6 cytokine family signal transducer)
- ACSL1 (acyl-CoA synthetase long chain family member 1)
- TMEM165 (transmembrane protein 165)
- JAK2 (Janus kinase 2)
- VIM (vimentin)
- MT1X (metallothionein 1X)
- HIPK2 (homeodomain interacting protein kinase 2)
- OSMR (oncostatin M receptor)
- KPNB1 (karyopherin subunit beta 1)
- IRS2 (insulin receptor substrate 2)
- ZMYND8 (zinc finger MYND-type containing 8)
- HSP90AA1 (heat shock protein 90 alpha family class A member 1)
- TMSB10 (thymosin beta 10)
- MT1E (metallothionein 1E)
- MAP3K5 (mitogen-activated protein kinase kinase kinase 5)
- EGR1 (early growth response 1)
- RUNX2 (RUNX family transcription factor 2)
- ASPM (assembly factor for spindle microtubules)
- RBM25 (RNA binding motif protein 25)
- CYP1B1 (cytochrome P450 family 1 subfamily B member 1)
- PCBP2 (poly(rC) binding protein 2)
- STAT1 (signal transducer and activator of transcription 1)
- CCNL1 (cyclin L1)
- B2M (beta-2-microglobulin)
- TOP2A (DNA topoisomerase II alpha)
- PTBP2 (polypyrimidine tract binding protein 2)
- LAMB1 (laminin subunit beta 1)
- PDS5A (PDS5 cohesin associated factor A)
- RSRC2 (arginine and serine rich coiled-coil 2)
- TPM4 (tropomyosin 4)
- DHX9 (DExH-box helicase 9)
- MATR3 (matrin 3)
- ANLN (anillin, actin binding protein)
- SPRED2 (sprouty related EVH1 domain containing 2)
- PKM (pyruvate kinase M1/2)
- HDGF (heparin binding growth factor)
- LUC7L3 (LUC7 like 3 pre-mRNA splicing factor)
- TNS3 (tensin 3)
- PCNX1 (pecanex 1)
- SNTB1 (syntrophin beta 1)
- ARHGAP9 (Rho GTPase activating protein 9)
- PABPC1 (poly(A) binding protein cytoplasmic 1)
- NAV2 (neuron navigator 2)
- BIRC3 (baculoviral IAP repeat containing 3)
- PLCB1 (phospholipase C beta 1)
- TLK2 (tousled like kinase 2)
- CCDC6 (coiled-coil domain containing 6)
- HPCAL1 (hippocalcin like 1)
- IFITM1 (interferon induced transmembrane protein 1)
- RBMS3 (RNA binding motif single stranded interacting protein 3)
- NTN4 (netrin 4)
- SVIL (supervillin)
- PTPRJ (protein tyrosine phosphatase receptor type J)
- DPYD (dihydropyrimidine dehydrogenase)
- TMEM245 (transmembrane protein 245)
- SP3 (Sp3 transcription factor)
- PNISR (PNN interacting serine and arginine rich protein)
- YWHAB (tyrosine 3-monooxygenase/tryptophan 5-monooxygenase activation protein beta)
- SRRM2 (serine/arginine repetitive matrix 2)
- TPI1 (triosephosphate isomerase 1)
- ANKRD11 (ankyrin repeat domain 11)
- GALNT2 (polypeptide N-acetylgalactosaminyltransferase 2)
- FTL (ferritin light chain)
- STK39 (serine/threonine kinase 39)
- CBX3 (chromobox 3)
- KIF5B (kinesin family member 5B)
- SLC38A1 (solute carrier family 38 member 1)
- S100A9 (S100 calcium binding protein A9)
- RIPOR2 (RHO family interacting cell polarization regulator 2)

Decreased expression (100):
PTGS2, HSPA5, HSP90B1, TRIO, NRG1, CANX, NDRG1, EXT1, SQSTM1, SLC5A3, KCNMA1, CXCL8, INTS6, AHR, LOXL2, CADM1, LIMCH1, AEBP2, HDLBP, RAI14, ZSWIM6, GRB10, ATP1B1, MGAT5, LRRC23,
ZCCHC7, MBD5, GFPT1, MRPS6, ATP2B1, HNRNPA2B1, APBB2, CTBP2, EFNA5, ITGA2, HIVEP2, RASAL2, GLIS3, ABL2, SEL1L, FNDC3B, HMGA2, TGFA, PARD3, PLOD2, ARHGAP35, MYOF, NPM1, CRIM1, CNIH3,
BZW1, STC2, YWHAE, DYNC1H1, MAP4K3, IGFBP3, CD109, SHC3, ASPH, TUFT1, HNRNPH1, VEGFC, ANKIB1, RUNX1, HERC4, GBE1, AHI1, CEMIP2, ERO1B, FAT1, AHRR, MORF4L2, TRA2A, SPAG9, RPS6KC1,
UGDH, SLC35F3, MAP1B, AGO2, RABGEF1, HUWE1, SEMA4A, ETV6, STT3B, TFRC, NBEAL1, RAB10, BNIP3L, SOD2, BRIP1, WNK1, RPL12, OSBPL8, SDCBP, FERMT2, NAV1, IFRD1, TBC1D22A, GOLGB1, SLC2A3

Set: Betamethasone dipropionate_SW 900
Betamethasone dipropionate perturbation in SW 900 cell line (Tahoe Therapeutics)
